# TRIO knockdown 96h HA1E

Organism: Homo sapiens
Source: Enrichr library L1000 Kinase and GPCR Perturbations
Set type: genes differentially expressed after knockdown, knockout, mutation or overexpression of the named gene
Resource: https://clue.io/

Up-regulated or higher (300):
ADAM5, SACK1E, ZNF576, GGA3, DDIT4, LOC100130354, DEFA6, NCDN, IGHG1, LOC100507619, GPR31, PPP1R13L, KCNB1, SPATA2, OSBPL7, CTRL, SERP1, ADGRE1, RBMS2, RAPGEF2, FOXB1, KRT37, NCK1, ALX3, MMP26,
SINHCAF, PITX2, VIM, ZNF227, BCL7A, GAD2, IQCE, GCKR, RPL36A, ZNF324B, MAU2, SATB1, CD22, PDLIM1, CNTNAP2, IL25, OR7E19P, SYT12, IGKV1-5, HROB, RPL41, USP3, MED25, AKAP17A, SHPK,
CINP, CYP2A7P1, KLHL18, IAPP, CACNA2D3, NCKIPSD, CPSF4, CREBBP, CCT8L2, GIPR, VAMP1, CNTNAP3B, DHODH, SND1-IT1, RPL7, L2HGDH, CDC34, RND3, SOX1, CDKN2D, CDCA4, RS1, MC3R, SRF, CACNG3,
PRL, HS3ST1, SLC68A1, NR2F6, CDC25C, CD81, LSR, STEAP1, PRLR, RNF130, DBP, PRDM8, CABP2, SNRNP70, CES1, DYRK2, RFC2, COX10, NFKBIL1, MLL4, ZNF518A, SPIDR, STEEP1, ZNF280B, CAPN15,
PSG1, ETV3, TOX4, COPG2IT1, PDCD2, UBC, OR1F2P, EDN2, SLC26A1, TEAD4, CCDC177, DHRS2, TASL, NAT9, FRAT1, CDC25A, ZBTB6, SLC2A4RG, STAM, UBE2B, SIX5, TUBA1A, GSK3A, ERI3, PPIL6,
ARL4D, ISG20L2, MRM2, OR7C1, TCP10L, P2RY13, RPS4Y1, MPIG6B, FAM90A1, SLC1A7, MAP2K4, ITPKA, SBF1, KLHL26, ARF3, PRDM10, PDGFRB, C2orf68, INSR, TJAP1, MDM2, LRRC3, DENND4B, HLA-DPA1, TNFRSF4,
CLDN11, PFN1, CDK20, LRRC32, GTF2I, SNTB2, NTAQ1, TSHR, ABO, FARS2, NRBF2, MAPK10, PIK3C2B, RPRD1A, GPR52, FZD4, KCTD13, FBXO46, CDA, EIF3H, THPO, LLPH, ERCC8, FGFR2, LMX1B,
AIRE, PDX1, UCP1, TULP1, DNAAF2, NR5A1, RECQL5, TAGLN, SERPINA3, UBQLN4, SLC7A2, MIR622, WIF1, WDR55, KERA, CCN2, IL2RB, SDK2, LAP3, COPS3, ADSS2, TBR1, LCN2, OTUD4, WBP1L,
SLCO1A2, MMRN2, RBBP9, DDAH1, STX6, RPL28, SHANK1, IDUA, DGCR6L, LYRM4, NDUFA13, TGFB3, RHPN1-AS1, SCGB2A1, JRK, SLC5A4, NINJ2, CD4, MCRS1, ESR1, UTP14C, POLM, GPSM3, OPRL1, FAM50A,
NLK, SDC2, MZF1, PDCD11, FLOT1, PTCD1, ERAL1, ANGPT4, DHX34, TMEM14B, RPS24, WNT1, TOMM70, GALK2, DLGAP2, MOK, TOP3A, POU3F4, PTCD2, PCBP1, MAPK11, PBX2, LTC4S, EIF2AK3, CCL22,
TRAPPC9, CHRNA6, CDYL, APOBR, ANO2, SCN5A, SAMHD1, INHA, MYO1F, PFKFB1, TUBB7P, RMND1, SNIP1, NOL6, SDAD1, GEMIN6, ATP2B3, TUFM, LMTK2, CHRNA1, IL2RG, OR51E2, DGKQ, FLJ20712, EIF3F,
COQ8A, OR7A10, TCFL5, BRD4, METTL25B, GUCA2B, LINC02249, SHB, CHAF1B, GH1, PCNP, FKBP8, SGCG, SYN2, P4HB, ITCH, MOS, IGKV4-1, SIGLEC8, BEST1, CYTH4, RPP40, GPR132, ERBB3, ZNF446

Down-regulated or lower (300):
TTTY14, ANKRD26, KIAA0040, TSPAN5, PRPF39, FN1, CYP3A4, MPZ, ATP2A3, CYLC1, SEPTIN2, USP19, TLK1, STK10, ACTN4, PIP5K1C, CDH19, CMA1, SGCB, MATN1, FURIN, IGHV5-78, GNG12, PCBP4, TAGLN2,
PRPF18, PPP1R3A, SLCO1B1, LOC100508797, AQP3, SCAF4, RPL7A, SIN3B, GCH1, ELP6, KCNC2, MS4A5, LOC730227, DHTKD1, EML3, LUZP2, UNC93A, MYH11, PBX3, ADAM18, RPS23, CNTN6, NDUFV1, SLC33A1, MED27,
MSN, DECR2, LNPEP, RFC5, BICRAL, TNR, DUS4L, KATNB1, ANKRD55, AKAP5, ZSCAN12, NIT2, RPLP1, SEC22A, EWSR1, PRDM4, CXCL6, PTBP2, FHL2, PIK3R4, RPS13, SEPHS1, ADCYAP1R1, SPECC1L, PIK3CD,
PYCR1, CA3, ACOT7, KRT12, NUP93, PFDN1, PRORP, LDHAL6B, DDX52, ATP13A2, PIGN, TPGS2, SH3TC2, ADCY10, ERGIC3, SSNA1, FSTL1, NENF, CUL5, SPINT3, BICC1, WDHD1, PRKD3, QPCTL, NUP98,
NMBR, PDLIM7, ASTE1, RHOT2, MAN1B1, ACADVL, ADGRV1, REEP2, OR1A1, SPARC, RERE, PRDM13, PADI3, NXN, EMCN, RPL19, ULBP2, TLL2, ST20, ASL, NEO1, ASCC1, COG4, PWP1, ACSL6,
ORC2, VPS13B, TRPV2, CASQ1, LRCH3, BORCS6, WSB2, SOX18, ANO10, LONP1, TUBB6, JADE3, PRUNE2, NME1, GDE1, LMF1, EDAR, RPL23A, SLC35C1, WWTR1, CAPG, APBA1, ANKZF1, ZBTB7B, N4BP3,
IQSEC3, JADE1, RPL32, FGF6, HAUS5, MRPL20, RPS10, GRM6, RAVER2, NDUFB4, CFL1, DOLK, LBR, PROCR, AMBRA1, CCL16, KIR3DL3, FILIP1L, GCNT2, ACTR1A, SCUBE3, NUDC, ANAPC5, PCDHB13, DUSP3,
OSM, HOXB2, ASPH, MDFI, MTMR1, PPM1A, ATP6AP1, CYP2U1, RPL30, PC, MARCHF2, GNRH2, TPT1, PNMT, MRC2, USP34, SLC8B1, SLC6A2, ITGA5, C11orf68, CABP1, UBE4B, PRKAA1, MID2, GABRG3,
HSBP1, CCZ1B, APLP2, ULBP1, RPL34, ANKRD7, SLC35B1, KDM5B, PTPN14, JPH2, NTN3, SREBF2, RAMP2, PRKAA2, VPS13A, LAMA3, DIAPH2-AS1, USP20, TRAV8-3, ASAP3, HMCES, KIDINS220, PPP2R5B, SPRR2C, PLAC4,
SLC39A2, C3orf36, NOP14-AS1, COX17, LUC7L3, PGAM2, TMEM63A, PEX11B, TRIM37, VEZT, KRTAP4-7, NELFCD, ZDHHC24, NLGN4Y, SLC52A2, PRKAB1, KIAA0319L, PPM1F, ERBB2, ADAM20, MACROH2A2, FAM131B, YTHDC2, PPP1R7, HERC2P3,
LYVE1, MAP3K6, ZNF197, RPS6KA6, RPL21, RPS15A, FADD, ARSA, FGB, HTR5A, UTY, WDR19, CERS2, MIA2, DOLPP1, GLOD4, PRKY, HIF3A, SLIT3, PIN1P1, TCIRG1, MNAT1, RCC1L, ATF7, RDH8,
MRPL23, DAP, KIRREL1, PPT2, MORC1, OR7C2, RRH, EZR, CD320, ACRV1, NELFB, CCNF, NRG2, PRAF2, RELN, GP6, AMACR, RAF1, UBQLN3, FAM216A, YPEL5, DDX1, AGA, VEGFD, LOC100131510
